AC-20-SO29_10uM
Homo sapiens, Harmonizome dataset NIBR DRUG-seq U2OS MoA Box Gene Expression Profiles

Dose=10uM, Fluvoxamine, 5-HT Reuptake Inhibitors targeting SLC6A4 (Novartis, 5324346)

Link: https://pubchem.ncbi.nlm.nih.gov/compound/5324346
Set type: drug perturbation
Association: gene-drug perturbation associations by differential expression of gene following drug perturbation
Measurement: gene expression by RNA-seq

Increased expression (1):
BLVRB
